Organism: Mus musculus
Source: Enrichr library Gene Perturbations from GEO
Set type: genes differentially expressed after knockdown, knockout, mutation or overexpression of the named gene
Resource: http://www.ncbi.nlm.nih.gov/geo/

Up-regulated or higher (313):
Myo7a, Inhbb, Eno3, Ctdsp2, Atf3, HIST1H2AP, Clu, Adora1, Susd2, Foxp4, Duxbl1, Ednrb, Ifi30, Cadps2, Slc20a1, Slc26a2, Galnt7, Tpcn1, Uck2, Cdkn1a, Nynrin, Setd7, Gm20747, Lncpint, Ddx3y,
Gng5, Mir92-1, Tead1, Slc9a9, Pfn1, Gm13570, Cpm, Parvb, Txnip, Pip4k2c, Bmf, Parva, Stom, Tmem26, Mir301, Zmat3, Serpinb6a, Lrrc41, Snx9, Cmtr2, Mogat1, Adipor2, Taf9b, Lhx1, Pcolce,
Anxa5, Fhl3, Plxnb2, Xk, Rcor2, Jam2, Tmbim1, Mir30a, Gm20852, BC034090, Hsf1, Pabir2, Fads1, Tln1, Golgb1, Por, Tyrp1, Atp6v0e, Ptges, Mir29b-1, Gnai3, Rnaset2a, Man2a1, Dynlt1a, Ppp1r11,
Gabarap, Scpep1, Mbd6, Stat6, Cit, Mir29a, Mir22, Unc5a, Lrrc2, Gm13066, Podn, Cd164, Slc35a1, Ddr1, Ypel3, Kif19a, Foxred2, Sesn2, Tlr5, Ankrd52, Tnc, Pttg1ip, Rn4.5s, Uqcr11, Cbx7,
Rasl10a, Kdm5d, Fgf2, Oxct1, Nsmce4a, Saxo6, Tc2n, Klf10, Lbr, Rras, C1ql3, Tmsb4x, Rps27l, Hspa2, Ndrg1, Mthfd2, Mir30d, Slc7a5, Emd, Srebf2, Scamp2, Trp53, Gpr15lg, Rasgef1a, Mirlet7e,
Ldlr, Pierce1, Gm20806, Phlda3, Dnaaf5, Rap1b, Zfp36l2, Slc7a1, Cish, Nr2e3, Capns1, H2bc8, Mir16-1, Mir15a, Nuak2, Gm20854, Snx30, Plekha7, Ptbp1, Pagr1a, Mir29c, Mboat1, Pigs, Uty, Dhcr24,
Mir24-1, St6galnac2, Ctdsp1, Gas2l1, Wdr45, Vaultrc5, Rhbdd1, Stk40, Efna2, Mir101a, Arid3b, Cep170b, Gm20865, Gpat3, Gamt, Plk2, Retreg1, Nucb1, Arl5b, Nell2, H3c4, Skil, Ticam1, Prr11, Smpd2,
Gm20917, Zdbf2, Egr1, Glmp, Wasf2, Necap2, Sh3bgrl3, Pabpc1l2b, Mir23b, Lpcat3, Prrt1, Miga1, Nr4a1, Cd8a, Ccdc6, Arhgdia, Gabra2, H2bc14, Akna, Dhrs11, Slc25a37, Ccnd3, Cpt1a, Mir124a-2, Cln3,
Tmtc3, Reep4, Ffar4, Vamp3, Ids, Pde7b, Jun, Zdhhc4, Nefh, Map3k5, Slc7a8, Mir30b, Rbm20, Mvp, Apobec2, Ctnnal1, Crlf3, Rhbdf2, P2rx4, H1f2, Fads2, Slc1a1, Fbxo36, Slc24a5, Srpra,
Cd82, Mfsd12, Tbc1d30, Lonrf1, Serping1, Rbfox3, Tead3, Cntn1, Slc31a1, Tmem97, A330023F24Rik, Midn, Mir27b, Klhl29, Idh1, Jund, Rbpms2, Ddost, Msmo1, Pxmp4, Morf4l2, Insm1, Btg2, Rtl5, Gm20815,
Cyp51, Fbln5, Mir30c-2, Gbf1, Dnmbp, Parp12, Abhd2, Mir124a-3, Nup50, Myo1e, Iqgap1, Gm20809, Lifr, Bmp2k, Mir96, Agr2, Eif2s3y, Jazf1, H2bc6, Selenbp2, Adgre5, Nab2, Plcd1, Sez6l2, Mir18,
Bcl2l11, Slc3a2, E2f6, Elf4, Tmem108, Insig1, Padi2, Mir124a-1, Htra1, Ssx2ip, Ptprn, Etfb, Hmgcs1, H3c8, Magt1, Tstd2, Onecut2, Srf, Mir30e, Mirlet7d, Ell2, Scamp3, Mir181a-1, Sqle, Arf3,
Acsl1, Hook3, Mir29b-2, Mir296, Mir182, Fam234a, Creb3l1, Mir181b-1, Tnfrsf10b, Selenbp1, Bcat1, Mir183, Trp53inp1

Down-regulated or lower (287):
1700025G04Rik, 1700048O20Rik, 4632404H12Rik, 4930447C04Rik, 4930578G10Rik, 9530091C08Rik, A830039N20Rik, Aasdhppt, Abcd2, Adam22, Adcy2, Adgrb3, Adgrl2, ADSS, AI504432, Amy1, Ankrd27, Ankrd33, Apbb1, Arhgdib, Arhgef9, Arid5b, Arr3, Arxes1, Asb13,
Asic3, B230307C23Rik, B3galt2, B930095G15Rik, BC030499, Bmp15, Bpnt1, Btbd35f5, Ca10, Ca8, Cabp5, Cadps, Calb1, Casp7, Ccdc171, Ccne2, Cd59a, Cdcp3, Cdh11, Cdh12, Cdh18, Cdh8, Chrna6, Ckmt1, Clca1,
Clvs1, Cnga3, Cngb3, Cntn4, Cplx4, Cpne9, Crb1, Crot, Ctso, D16Ertd472e, Degs1, Dhdh, Dimt1, Dixdc1, Dlg2, Dnaaf9, Dnah9, Dock3, Drd2, Dscam, Dusp4, Dzip3, Eef1e1, Ehd4, Eid1,
Eif1ax, Eif2s3x, Elapor2, En2, Enpp5, Epb41l1, Epha7, Epm2a, Esrrg, Ets2, Etv5, F830001A07Rik, Fam135b, Fam78a, Fat4, Fbxw21, Fcamr, Fdx2, Fn3k, Fn3krp, Frmd3, Fstl5, Fuca2, Fundc1, Gabra1,
Gabra3, Gabrb2, Gabrg3, Gabrr1, Gabrr2, Galnt13, Gem, Ggact, Glb1l3, Glrb, Gls, Gm10419, Gm14305, Gm14326, Gm15348, Gm4792, Gm9911, GMCL1L, Gnl3l, Gpm6a, Gpr152, Gria2, Gria4, Grik1, Grm6,
Gtpbp8, Gucy1a1, Gucy1b1, Guk1, Gulo, Gzmm, H2-Q6, H2ac25, Harbi1, Hddc3, Hk2, Hmgn5, Hspa12a, Idh3a, Isl1, Jam3, Jchain, Kcnab2, Kcne2, Kcnh5, Kcnip3, Kcnma1, Klhdc8a, Ldb2, Lin7a,
Lrrc4, Lrtm1, Lynx1, Man1c1, Manea, Map2k6, Map6, Mapk9, Mcf2, Mdga2, Megf9, Minar2, Mir181b-2, Mir218-1, Mir344, Mtcp1, Mtus2, Myo1b, Napb, Nceh1, Ndnf, Necab1, Negr1, Neto1, Neurod4,
Ngfr, Nicn1, Nme1, Nrxn3, Nt5c3b, Ntng1, Nudt9, Olfm1, Opn1mw, Osbpl3, Osgep, Parp8, Pcdh15, Pcdh9, Pcdhb16, Pde6c, Pdp1, Per2, Pla2g5, Plaat1, Plcz1, Plppr5, Pnpt1, Potefam3a, Ppa1,
Ppm1j, Ppm1n, Pradc1, Prdx3, Prox1, Ptprd, Ptprz1, Pvr, Qpct, Rab27b, Ralgapa2, Ralyl, Raver2, Rbbp9, Reln, Rgs7, Rgs9bp, Rheb, Rit2, Rnf14, Rnps1, Rragb, Rs1, Rtbdn, Rxrg,
Ryr2, S100a1, Samd12, Samsn1, Scgn, Scrn1, Sfxn5, Sgtb, Shd, Six6, Skic8, Slc24a4, Slc4a10, Slc4a5, Slc60a1, Slc6a11, Slc8a3, Slit2, Slitrk3, Sms, Sphkap, Spred1, Spred3, Srm, St3gal5,
Stat5b, Strip2, Stxbp5l, Tacr3, Tafa3, Tcaf1, Tceal1, Tceal3, Tet1, Tfap2b, Tfrc, Tle1, Tle3, Tmem141, Tmsb10, Tnr, Trappc6b, Trhde, Trpm1, Ubtd1, Ugcg, Unc5d, Uprt, Vegfa, Vsnl1,
Vsx1, Vsx2, Wdr31, Wnk3, Xist, Zc3h12c, Zfp40, Zfp644, Zfp804b, Zfp932, Zfp946, Zfp971

Gene set: Dgcr8 KO mouse GSE58493 sample 2480
Study: GSE58493
